Organism: Homo sapiens
Source: Enrichr library Sciplex Drug Perturbation Signatures 2025
Set type: genes differentially expressed after treatment with a drug or compound
Resource: https://jaspar.elixir.no/

Up-regulated or higher (500):
AATF, ABCC1, ABCC5, ABL2, ACAD10, ACER3, ACOT9, ACSBG1, ACSL3, ACSS2, ACTN1, ACTR3C, ADAMTS6, ADCK1, AFG2A, AGAP1, AK3, AKAP9, ANK3, ANKIB1, ANKRD17, ANKRD23, ANXA11, ANXA2, APBA2,
APOE, APTX, ARFGEF2, ARG2, ARHGAP21, ARHGEF11, ARID2, ARID3A, ARID4B, ARIH1, ARMH4, ASPH, ATL2, ATM, ATP11B, ATP13A3, ATP6V0A1, ATP6V0A2, BABAM2, BAZ2A, BCR, BLTP2, BTBD9, CALU, CAMTA1,
CAPN8, CAPZA1, CASS4, CBX5, CCAR1, CCDC18, CCDC6, CCDC88A, CCDC91, CCNC, CD44, CD63, CDK13, CELF1, CEP128, CEP95, CHFR, CLASP2, CLCN3, CLIP2, CLSTN1, CMBL, CNOT2, COMT, CORO1C,
COX19, COX4I1, CREB3L2, CRPPA, CSMD1, CSNK1G2, CTDSPL, CTDSPL2, CTNNA1, CTSD, CTTN, CYRIB, CYSTM1, CYTH3, DARS1, DDX18, DEPDC5, DERL1, DHX34, DHX57, DIAPH3, DMXL1, DNAJC1, DNAJC11, DNPEP,
DNTTIP2, DOK7, DPM1, DYNC1I2, DYRK1A, EEA1, EIF3A, ELL2, ENO1, EPAS1, EPB41, EPG5, EPN2, ERC1, ERC2, ESYT2, F8, FAM13A, FBXL13, FCHO1, FDFT1, FGD6, FLNA, FLNB, FN1,
FNBP1, FNDC3B, FRYL, FUT8, FXR1, FYB1, GAB2, GABRG3, GALK2, GALNT11, GAPDH, GBE1, GGA2, GNE, GOLGB1, GOLPH3, GP6, GPATCH1, GRB10, GRIN2D, GSR, GTF3C1, GUSB, HBE1, HBG1,
HDAC1, HDGF, HDHD3, HECTD1, HEPH, HERC2, HIP1, HIPK2, HM13, HNRNPA1, HNRNPK, HNRNPU, HOOK3, HSPB1, HSPG2, IARS1, IBTK, IKZF1, IL6ST, ILF3, IQGAP1, IQGAP2, IST1, ITGA5, ITGAV,
ITGB1, ITPR1, ITSN1, KANK2, KANSL3, KDM3A, KDM7A, KHSRP, KIAA0232, KIF11, KIF13A, KLHDC10, KLHL24, KLHL8, KRT18, KRT8, LARP1, LASP1, LCORL, LDLR, LETMD1, LIMA1, LMBRD2, LNPEP, LOC112694756,
LRP10, LRPPRC, LSM12, LTBP1, LUZP1, LYPLAL1, MACO1, MACROH2A1, MAML2, MAML3, MAP2K1, MAP2K7, MAP3K20, MAP3K5, MAP4, MAP4K3, MAP4K5, MARK2, MBNL1, MBNL2, MBTD1, MCAM, MED15, MEF2C, METAP2,
MGST2, MICAL2, MICAL3, MIDN, MIER1, MINDY3, MITF, MLXIP, MMP12, MMS19, MON2, MRPS16, MUSK, MYO19, MYO3B, MYO9B, MYSM1, NAP1L1, NCBP3, NCK2, NDUFAF6, NDUFB2, NDUFS1, NDUFV3, NEDD4,
NF1, NFAT5, NFATC3, NFRKB, NGLY1, NIPA1, NLK, NMU, NOC2L, NOSTRIN, NR3C1, NRF1, NSD3, NSRP1, NUDT3, NUFIP2, NUMB, OSBP, OXCT1, OXNAD1, P2RX1, PABPC1, PCED1B, PCSK6, PDIA3,
PGK1, PGPEP1, PHF21A, PIGL, PIK3C2A, PIK3CB, PIP4K2A, PKD1, PKM, PLCL1, PMEPA1, POLE2, POTEF, PPP1CC, PPP2R2D, PRDM2, PRKCA, PRR11, PSMA3, PSMC3, PSMC6, PSMD8, PTBP3, PTDSS1, PTK2,
PTPN1, PTPN12, R3HDM2, RAB11FIP1, RAB11FIP3, RAB6A, RAB8B, RAD51B, RAI14, RANBP2, RAP1B, RAPGEF1, RB1, RB1CC1, RBM26, RBM28, RCOR1, REL, RERE, REV3L, RFWD3, RICTOR, RILPL1, RNF130, RNF213,
RNF34, RNF4, RPL35, RPL7L1, RPLP2, RPS12, RPS2, RPS23, RPS27A, RPS6, RPSA, RRBP1, RSBN1, RSL1D1, RSRP1, RSU1, RTL10, RTN3, RYBP, S100PBP, SAMD8, SBNO1, SCAF11, SCD, SCYL2,
SDAD1, SEC24D, SEC31A, SEC62, SEMA4B, SENP1, SEPTIN11, SEPTIN7, SERPINB6, SERPINH1, SESN2, SF3B2, SFMBT2, SFTPA2, SHLD2, SIL1, SKA2, SLC19A1, SLC20A2, SLC23A1, SLC25A21, SLC25A37, SLC2A13, SLC2A3, SLC35F5,
SLC35G2, SLC38A1, SLC38A9, SLC39A10, SLC6A8, SLTM, SMC4, SMG1, SMYD4, SNAP29, SND1, SNRNP40, SNRPD3, SNX29, SNX9, SON, SORBS1, SORT1, SOS1, SP2, SPTBN2, SQLE, SRRM1, SRRM2, STAU1,
STX8, STXBP5, SYNJ2, TAC4, TACC1, TAF1B, TANGO2, TAOK3, TATDN1, TAX1BP1, TBC1D22A, TBC1D5, TBCE, TBK1, TBL1XR1, TCERG1, TCF20, TDG, TDRD3, TENT4A, TFDP2, THADA, THOC2, THSD4, TLN1,
TMCO1, TMED10, TMED9, TMEM135, TMEM165, TMEM192, TMEM248, TMEM41B, TMOD3, TMSB10, TNFRSF1B, TNIK, TNRC6B, TRAM2, TRAP1, TRAPPC9, TRIM24, TRIM27, TRIM66, TRIP12, TRIP4, TRIT1, TRPC1, TRPS1, TTBK2,
TTC1, TTC28, TUBA1B, TUT4, TXNIP, U2SURP, UBAP2, UBE2D2, UBE2D3, UBE2H, UBE2I, UBE2R2, UBR2, UGGT1, UNC13B, USP34, USP49, VDAC2, VIM, VMP1, VPS13B, VRK3, WASF2, WEE1, XKR3,
XPO1, XPO4, XPO6, XRCC6, YLPM1, YPEL1, YWHAE, ZBTB35, ZBTB41, ZC3H8, ZC3HAV1, ZER1, ZFAND6, ZKSCAN1, ZMIZ1, ZMYND8, ZNF197, ZNF280D, ZNF292, ZNF395, ZNF655, ZNF692, ZNF721, ZNF800, ZNF846

Down-regulated or lower (498):
AARSD1, ABCC4, ABL1, ABO, ACAP2, ACBD6, ACD, ACIN1, ACTR10, ADGRV1, AFF1, AFTPH, AGAP3, AGPAT3, AGPAT5, AK1, AKIRIN1, ALDH1A2, ANK1, ANKS1A, ANLN, ANP32B, ANXA1, ANXA4, AP1G1,
AP3B1, ARHGAP11B, ARHGAP12, ARHGAP5, ARHGAP6, ARID1A, ARID1B, ARIH2, ARL15, ARMC8, ASAP1, ATAD5, ATF7IP2, ATG10, ATP1A4, ATP5F1B, ATP6AP1, ATP6V1A, ATXN2, AVL9, BAIAP2L1, BCLAF1, BLZF1, BMAL2, BMP2K,
BMPR2, BNIP3L, BRAF, BRD4, BRI3BP, CA8, CALN1, CAPRIN1, CAPZB, CARD11, CBFA2T3, CBFB, CCDC12, CCDC32, CCM2, CCSER2, CCT4, CDC14A, CDC42SE2, CDCA2, CDK12, CDK17, CDKAL1, CDR2, CENPK,
CEP97, CERS6, CERT1, CFAP161, CFH, CHD3, CHD4, CHLSN, CHORDC1, CHST11, CLASP1, CNKSR3, CNNM2, CNOT4, CPEB4, CPED1, CPQ, CPSF3, CREM, CRKL, CSPP1, CUL2, CUL3, DCXR, DDX17,
DDX46, DENND4A, DIAPH1, DIDO1, DIP2B, DLAT, DLGAP3, DLGAP5, DNA2, DNAH8, DNAJC6, DNM2, DPP8, DST, E2F3, ECHDC1, ECPAS, EEIG2, EFCAB14, EHMT1, EIF2AK1, EIF4G3, EMC3, EML4, EMSY,
ENOSF1, ENPP3, EPHB4, EPS15, ERI3, ERN1, ESYT1, ETFA, EXD3, EXOSC7, EXT1, EZH1, EZH2, FAAP20, FAF2, FAM135A, FAM168B, FANCM, FASTKD1, FBXL20, FBXO42, FGGY, FHIT, FNBP4, FOXK2,
FUBP3, GALNT10, GAPVD1, GART, GATAD2A, GDNF, GGPS1, GLG1, GLUL, GLYR1, GMDS, GMEB1, GNAQ, GNB1, GNGT1, GNPAT, GNPDA1, GPBP1, GPHRA, GRID1, GSTCD, GSTO1, H2BC11, HBS1L, HCFC1,
HDAC2, HDLBP, HERC1, HIVEP1, HMBOX1, HMBS, HNRNPD, HNRNPM, HP1BP3, HS3ST3A1, HYOU1, IFT88, IGF2BP2, IGF2BP3, IL23R, IMMP1L, IMMP2L, INO80, INTS9, IPO5, IPO9, ITCH, ITFG1, JAK1, KANSL1,
KATNA1, KATNIP, KAZN, KDM2A, KHDRBS1, KIDINS220, KIF13B, KIF14, KIF18B, KIF21A, KIF2C, KIF4A, KMT2A, KPNB1, KRI1, KSR1, KYAT1, LATS1, LIMS1, LMNB2, LONP1, LRCH3, LRP12, LRP8, LRSAM1,
LSM14A, LTBP4, LTN1, LYRM4, MACROD1, MAP2K5, MAP7D3, MAPK6, MARCHF6, MARK3, MAST3, MAU2, MBOAT7, MCM10, MCM9, MDC1, MECP2, MECR, MED13, MEIS2, METAP1, METTL2B, METTL8, MFSD2B, MIA3,
MICU1, MIPOL1, MKI67, MLH1, MOB1B, MPHOSPH9, MRPS25, MRTFA, MSI2, MSL2, MTDH, MTMR3, MTPN, MVD, MYB, MYLK3, NAA15, NBAS, NCOA1, NCOR1, NDUFV1, NEBL, NEK1, NEMF, NFYC,
NISCH, NKTR, NPEPPS, NPRL3, NR2C2, NSD1, NSD2, NSMCE2, NSUN4, NT5DC3, NUDCD3, NUMA1, NUP107, NUP160, NUP188, OSBPL3, OXA1L, P4HB, PAFAH1B1, PARD3B, PARK7, PCDH9, PCDHB16, PCM1, PCNX4,
PCTP, PDIA5, PDSS2, PEAK1, PEX26, PFN1, PIGU, PKIB, PKN2, PLCB1, PLEKHA5, PLEKHB2, PLIN3, PLIN4, PLOD1, PNN, POM121, PPIB, PPM1F, PPM1G, PPM1H, PPP2R2A, PPP2R5A, PPP2R5C, PPP4R3B,
PRAME, PRKCB, PRKCSH, PRMT3, PRPF40A, PRR14L, PSMA1, PSMB3, PSME4, PSPC1, PTBP2, PTEN, PTP4A3, PTPN7, PTPRB, PTPRC, PUM3, PXDN, QPCTL, QRICH1, RABGAP1L, RAD23A, RANBP10, RANGAP1, RARS2,
RDX, RELN, RFX2, RHBDD1, RHEB, RHOH, RNF10, RNF115, RNF149, RNF217, RNF8, RNPS1, RORA, RPL10A, RPL30, RPL34, RPL4, RPLP1, RPN1, RPS18, RPS19, RPS20, RPS6KA3, RPTOR, RUNX1,
SCAI, SCAND3, SCFD2, SCLT1, SCN9A, SDHB, SEC13, SEC23IP, SENP2, SENP5, SERBP1, SERINC5, SERTAD2, SETD2, SETD5, SF3A3, SGMS1, SIK3, SLC25A16, SLC29A1, SLC39A11, SLC6A6, SLC71A2, SLC7A6, SLCO2B1,
SMAP2, SMARCA4, SMARCC1, SMIM44, SMYD3, SNX5, SORCS1, SOX6, SPAG9, SPG11, SREBF2, SRFBP1, SRPK2, SRSF10, SSBP2, SSR3, ST6GAL1, ST8SIA6, STAT3, STIM1, STRN3, SUGP2, SUMF1, SUSD1, SUSD6,
TAF3, TAOK1, TAPBP, TBC1D9B, TCF12, TCF3, TENM1, TET1, TEX2, TFCP2, TFF1, TGOLN2, TIMP1, TM7SF3, TMCC1, TMEM245, TOPBP1, TRAPPC8, TRIM4, TRIM44, TSLIG1, TSPAN14, TTC17, TTC21B, TTC7B,
TTF2, TTL, TUBB, TUT7, TXNRD1, TYW1, UBE2L3, UBE2N, UBE4B, UBP1, UBR1, UBR3, UBR4, UBR5, UFD1, UGGT2, URI1, USO1, USP15, USP25, USP48, USP6NL, UTRN, VCL, VDAC3,
VKORC1L1, VPS13C, WDR62, WDR7, WNK1, WSB1, XPO5, XPO7, XPR1, XYLB, YAF2, YES1, YY1, ZCCHC2, ZFAND3, ZFC3H1, ZFPM2, ZFYVE9, ZNF440, ZNF518A, ZNF609, ZNF74, ZYG11A

Gene list: K562 LENALIDOMIDE 10UM 24H
